Gene set: Adipamide
Species: Homo sapiens
Database: Enrichr library LINCS L1000 Chem Pert Consensus Sigs
Set type: genes differentially expressed after treatment with a drug or compound
Resource: https://maayanlab.cloud/sigcom-lincs/#/Download

Up-regulated or higher (246):
ACSL5, ADH1B, ADH1C, ADH5, ADIPOQ, ADIRF, ADRB2, AKR1C2, ALCAM, ALDH1A3, ALOX5, ANXA2, APOBEC3G, AQP3, AREG, AUTS2, AZGP1, BHLHE41, BLNK, BTG1, C1R, C1RL, CAMK2N1, CARHSP1, CASP2,
CAV1, CCL4, CCNF, CD36, CD8A, CDCA4, CDH3, CDK2AP2, CDO1, CFD, CIDEA, CLCA2, CLDN7, CLIC3, CNDP2, COBLL1, COL11A1, COL14A1, COL6A2, COL6A3, CPA3, CRCT1, CRYAB, CRYBG1, CSTA,
CSTB, CTSO, CX3CR1, CXCL12, CXCL2, CYB5A, CYBA, CYP4B1, DCN, DENND2D, DHDDS, DHRS11, DHRS2, DKK1, DLG5, DMD, DSG1, DSP, EHD2, EIF2S3, EIF4EBP2, EIF5, EIF5A, EMP1, EMP2,
ENC1, ERG28, ESRP2, F8, FABP4, FABP7, FASN, FGF13, FMO2, FXYD3, G0S2, GAPDH, GATA3, GJA1, GLTP, GNLY, GPR87, GUK1, GZMA, GZMB, GZMH, HAS2, HLA-DQA1, HMGB3, HMGCS2,
HOPX, HOXC6, HPGD, HSD17B2, HTN3, ID1, ID3, ID4, IFRD2, ITGB1BP1, ITM2A, IVL, JPT1, KCNK1, KIAA0753, KLRC3, KLRD1, KLRK1, KRT13, KRT14, KRT15, KRT19, KRT20, KRT23, KRT5,
KRT6B, KRT7, LAMB3, LPL, LY6D, LYPD3, LYVE1, MANF, MAOA, MAP3K5, MAPK13, MCTP1, MKNK2, MME, MRPS16, MYBPC1, MYLK, NAMPT, NDN, NEBL, NFATC3, NIP7, NKG7, NNMT, NOTCH1,
NPIPB3, NT5DC2, NUP85, NUSAP1, OAS1, ODC1, P4HA1, PAPSS2, PERP, PEX11A, PFKL, PHLDA3, PIP, PKP1, PLA2G2A, PLIN1, PLK1, PLSCR3, POLR2J, POLR2J2, PON3, PPARG, PPL, PRF1, PRKCH,
PRKD3, PRR11, PTGER4, PTPN13, QPCT, RAB11FIP1, RAB25, RBBP4, RBP4, REEP5, RIPK4, RND3, RNH1, RRM2, S100A10, S100A14, S100A2, S100A7, S100A8, S100A9, SCD, SCEL, SDC1, SERF2, SERPINB2,
SERPINB5, SFTPA2, SIK1, SLC25A37, SLC26A2, SLC26A3, SLC5A6, SLC6A14, SLIT2, SPIB, SPINK1, SPRR1B, SRD5A1, STT3A, TARP, TBC1D2B, TBX3, TCF4, TCFL5, TF, TGFBR3, TLR4, TMEM100, TMEM134, TMEM45A,
TMPRSS11E, TMT1A, TNFAIP2, TNFSF13, TNNT1, TP63, TPSB2, TRIM29, TSPAN13, TSPO, UBE2E3, UBL5, UGT2B15, UGT2B28, UPK1A, VAMP8, WDTC1, YBX3, YPEL1, ZNF185, ZNF750

Down-regulated or lower (246):
ARG2, PCNA, GNAS, MTUS1, CYTIP, PLEKHB1, PAK2, LPAR2, PVALB, RGCC, RCBTB1, SLC4A4, TJP2, ABCC5, COL4A5, EPS8, S100A12, MAN1C1, BTBD3, STAM, THSD7A, FLT1, TNFSF4, CDK6, CXCL10,
USP10, SOCS1, TMEM204, CA12, ACKR3, FOXF1, RTN1, SUN1, FGF9, SLC7A7, ELK3, STMN2, CAP1, KLHL3, CCR7, CCN2, KDM3A, DENND5A, COTL1, TMEM131, CFB, TMX4, ENPP2, LRRC8D, ASRGL1,
LRIG1, MUC16, LSM5, GNAQ, IL6ST, IL1R2, COL9A2, ELMO1, TIAM1, FNBP1, HMOX1, PLVAP, PLXDC1, LRRFIP1, MFHAS1, PLXNC1, EPHA3, CPM, DIPK1A, LAPTM4B, TNFRSF21, LIN7A, MLLT3, SFRP1, PFDN4,
KCNJ16, GIMAP6, ELOVL5, RAP2C, RBPMS, LEPROTL1, ARG1, FKBP1B, RBM3, REC8, CD93, MCF2L, PCP4, PROM1, NT5E, KLF7, LDLRAD4, RASSF2, PLCL1, RGS10, MSX1, CPVL, ENTPD4, NOX4, ITGA4,
ESRRG, UCHL1, GPER1, SLC2A5, BRD4, ELOVL2, RFTN1, AMPD3, CYFIP2, SLC2A3, IDO1, TNFSF10, RUNX3, SST, FXR1, COL4A6, MSMB, CLEC11A, ANGPT2, STK26, CA2, ALDH2, PNKP, CDKN1B, CD48,
HSPA9, AMPH, SLC47A1, ARMCX1, F2RL1, COPS2, GPC4, DPY19L4, TMEM123, PIAS1, IGF2BP3, MT1F, CD53, CEACAM8, A2M, ENTPD1, PLAC8, ADCY9, ETNK1, OXA1L, HDAC9, CHGB, GATA6, SSBP2, MAGEA4,
SCML1, CDS2, DYNC1LI1, NELL1, LTF, BAG2, FCER1G, APBB2, PELO, CHN2, GPATCH8, TIMM9, SH3BP4, CDC20, MSRA, STXBP6, PODXL, LCP2, ABLIM1, LGALS3BP, SYT1, OLFML2A, CRK, PIP5K1B, DEPTOR,
LAPTM5, SAMSN1, NEFM, MYRF, IFIT1, RIN3, SLC39A14, MINPP1, GALC, GALNT6, DST, KLHL24, SLC7A8, FUT1, SLC15A2, CSGALNACT1, LMO2, RAB33A, CLGN, AUH, TSPYL5, HSD17B11, JAM3, IDE, TIMP1,
ADGRF5, MOAP1, STK10, SERPINB9, PKM, IKZF1, ANXA3, AFF1, ARMCX3, SERPINI1, ITGB2, TFRC, MMP10, ITPRID2, NEFH, NEO1, LAMP3, TBC1D12, BCAM, MMP9, PDE4A, GSDME, RAD23B, RETREG1, SELL,
WFDC2, OSR2, TRIB3, AVL9, SCGB2A1, PRG2, IGFBP2, PLK2, RGS5, SNAP25, PNMA8A, NBEA, ARHGEF6, PRPF4, BID, CCDC86, ARMCX2, CD200, ADA2, MKKS, MECOM
